TLE2
Homo sapiens, Harmonizome dataset CM4AI KOLF21J CRISPRi Gene Perturbation Atlas

transducin-like enhancer of split 2.  (NCBI Entrez Gene Database, 7089)

Set type: gene perturbation
Association: gene-gene perturbation associations by differential expression of gene A following perturbation of gene B
Measurement: gene expression by RNA-seq

Increased expression (231):
LIPJ, CABP4, PPBP, MAGEA2, DNASE1L2, MUC5B, SIGLEC7, SLC30A4, SFXN3, GYPB, KCNRG, PRICKLE4, IGFL3, DNMT3L, FPR2, RNF151, XPNPEP2, COL7A1, RNF17, SOX7, TXLNB, LRRD1, CHRND, GCKR, PTGER1,
C1orf146, FGF7, KRTAP4-1, CYP17A1, GRM6, NRSN1, NPR3, CD33, ABRA, GHRH, DCST1, PMCH, NR4A3, OR1L8, LCN15, UVRAG, GMNC, GNG13, TBATA, KRT77, OXT, LDHC, SERTM1, ASCL2, SAXO5,
IRAG2, ELFN2, ALDOB, OTOF, GBP4, UNC93A, GPR35, SPRR2A, PDF, SMPX, PNMA8B, ALPG, CIMIP1, C1orf232, H4C12, SERTM2, MEIOSIN, GARIN6, SPDYE9, MPIG6B, ERFE, GUCY1A1, FOXC1, GC, RAB36,
ATP2B3, S100B, AWAT1, DMBX1, SIM2, LOC124901449, MAL, NXPE1, CLDN2, OR1F1, MS4A13, CNTFR, PCP4L1, KCND1, FAM228A, SMCP, ASIC4, FGFBP1, STARD6, OPN5, IL1RN, RGS22, PCDHA3, BRDT, ALDH3B1,
TRIM55, WNT7A, LMOD2, VWA3A, IL19, CNGB3, PLA1A, OR2T8, PSKH2, ADAM7, GOLGA6B, MRLN, C18orf63, OTC, GSTT2B, BTNL3, C11orf97, CXCR2, GLOD5, F11, EGR4, EPHA10, CHIT1, SEL1L2, SH2D1A,
MYH7B, C11orf42, PPP1R27, FCER1G, GOLGA8M, RIIAD1, ART1, RGS8, SOSTDC1, CA5A, C8G, ITGA11, MESP1, TG, PLA2G12B, GSTA5, TP63, PENK, CTSW, TNR, EREG, PRSS50, CASS4, GALNT15, NAT16,
CYP2C19, MMP3, KCNC2, LST1, GNG8, CARD6, STMND1, SERPIND1, ECM1, OR13A1, GRAPL, EPO, NNMT, MSLN, POPDC2, OR4M2, GPRC5A, KIF4B, CASR, APOF, SLCO1C1, PMP2, SBDS, PHAF1, CCDC183,
CDHR2, EDN1, HSD17B3, ARL6IP6, BDNF, FBXO33, HTR2C, DENND2A, RAPGEF5, SHISA2, LATS2, FCF1, RAB3D, TUBA8, MRPL18, FRYL, METTL13, IL10RA, CXCR4, NDUFA9, PRADC1, COLQ, TPRG1, RANBP1, FSD1L,
GAPVD1, CHST4, WDR89, SDC2, GOLM2, KLHDC7A, ATPAF1, STX2, HSBP1L1, TRAF7, CPNE4, PRRC2A, STAB2, EMSY, TAB2, MPLKIP, WDR6, PCDHB12, DNAI2, COL4A3, POMGNT2, MYH2, USP46, SMCO2, DGKE,
CARF, TMEM214, ZKSCAN8, TWSG1, UNG, GON4L

Decreased expression (125):
SPNS2, ABCC8, SMOC1, TBX22, ISM2, C17orf100, MT1M, TBC1D28, ARL5C, ZBTB16, ZMYND15, ARF3, GABRD, DUSP26, CYSRT1, GTF2IRD2B, RGPD1, TTLL9, TRIM72, ABI3BP, C1R, GDNF, DEGS2, TMEM151A, REM2,
PCDHB2, ITIH6, SLC16A11, SPINK6, KCNG2, UCMA, HPD, RNF207, LRRC3, CXCL1, NPIPB7, CARHSP1, LTB, ADPRHL1, DUSP8, AMOTL2, DUSP29, FAIM2, EXD1, VILL, CFAP97D2, TCEA3, HEY1, RBM44, BTNL8,
CCDC85A, IGFBP3, HUNK, LRRN3, CHP2, WSB2, GPA33, ABHD12B, DDOST, CCL26, YARS1, HMGCS1, ATP5MJ, PLEKHG4, ZNHIT1, MYCBP2, PYY, PCMT1, TRIM58, TLR3, TRIM28, SNX16, MPZL3, PRR19, PRSS3,
SCTR, DDX47, SLC71A2, EYA4, LYPLAL1, CYSTM1, NT5DC1, P2RY12, IFI6, ZNF641, ATAD2B, NAGS, ABCA2, CNTN3, CIRBP, TSPAN15, PSMF1, ITPA, ZNF680, HAUS3, POU6F2, CPLX2, PDS5A, TMEM97, NEDD8,
WRAP53, BAG2, GPR3, SP2, KRABD2, CITED2, RORA, ASB1, SOD1, KLHL29, ASAP3, CUX1, MED23, DOCK9, PAIP2B, ZNF569, TBC1D2, DSP, SCN5A, MPV17L, RAB3IP, RPRD2, CYP2B6, SRP72, TRAK1
